Organism: Homo sapiens
Source: Enrichr library LINCS L1000 Chem Pert
Set type: genes differentially expressed after treatment with a drug or compound
Resource: https://clue.io/

Up-regulated or higher (22):
- MELK (maternal embryonic leucine zipper kinase)
- AURKA (aurora kinase A)
- IGHM (immunoglobulin heavy constant mu)
- BEND5 (BEN domain containing 5)
- FAM184A (family with sequence similarity 184 member A)
- CHI3L1 (chitinase 3 like 1)
- HSPH1 (heat shock protein family H (Hsp110) member 1)
- SBSPON (somatomedin B and thrombospondin type 1 domain containing)
- AKAP13 (A-kinase anchoring protein 13)
- INPP1 (inositol polyphosphate-1-phosphatase)
- BABAM2 (BRISC and BRCA1 A complex member 2)
- DHRS12 (dehydrogenase/reductase 12)
- AOX1 (aldehyde oxidase 1)
- ACVRL1 (activin A receptor like type 1)
- EEF1D (eukaryotic translation elongation factor 1 delta)
- CENPN (centromere protein N)
- AMT (aminomethyltransferase)
- DNAJC22 (DnaJ heat shock protein family (Hsp40) member C22)
- APEH (acylaminoacyl-peptide hydrolase)
- C6orf62 (chromosome 6 open reading frame 62)
- DGKZ (diacylglycerol kinase zeta)
- APBB2 (amyloid beta precursor protein binding family B member 2)

Down-regulated or lower (18):
LMO4 ZNF83 RTN3 IGF1R BEX4 HUNK ARID4B PPP6R1 ID4 ZNF821 HTR3A IMPDH1 ID3 NSUN6 HUS1 CPD OR10J1 KDM3A

Gene set: CPC008 HT29 6H-ncgc00182828-01-10.0
